Organism: Mus musculus
Source: Enrichr library SysMyo Muscle Gene Sets
Set type: genes differentially expressed in disease samples or models against controls
Resource: http://sys-myo.rhcloud.com/

Down-regulated or lower (136):
Slc7a10, Shpk, Adcy9, D130017N08Rik, Cadm4, Cdo1, Mybpc3, Actn2, Rfc5, Cdhr1, 4833418N02Rik, Ggct, Ms4a3, Nek2, Lbp, Nbas, Trim10, 4933406G16Rik, Kcnk5, Ccdc57, 4930556N13Rik, Lrp8os1, Il9, Sgk3, Fhip2b,
Atp8b3, Slc17a1, Polr2h, Tns3, Tex19.2, 2310031A07Rik, 4930443O20Rik, Gfod1, Fgf22, Slc22a15, 4933434M16Rik, Nemp1, Ptpn11, Gm9828, Ovol2, Zfp599, Mia2, Prss54, Rpl36a, Hrh3, Zfp418, Zfp169, Nup133, Emx2os, Iba57,
Slfn9, Myl2, Tfdp1, Rom1, Tmem47, Otp, Ntsr1, Sftpb, Clcn2, Cxadr, Klk12, Abcg2, Nefl, Trdn, Ccn3, Clcn4, 1700048O20Rik, Ctsd, Lrrc4b, Mesp1, Prr22, Tm6sf2, Spata17, Wdr59, Gal3st1,
Gm29019, Trp53rkb, Il1a, Pms1, Slc23a3, Cimip3, Ak4, Cdk9, Pola1, Ms4a8a, Gjb5, Mb, Airim, Hc, Mctp2, Pam, Gm10638, Gpr45, Mtag2, Qrsl1, Tmem182, Bnipl, Mis18bp1, C530025M09Rik, Ppp2r5a,
Dcdc2b, Siae, Tsku, Pnpla2, Ramp3, Lin54, Gabrr1, Wnt9a, Rad51, Ptgds, Zfp143, Ecsit, Fig4, Il33, BC049762, Klhl15, Figla, Abca12, 5730460C07Rik, Hars2, Or13j1, Arhgef3, Nup107, Rnf7, Rcbtb1,
Nop53, Catsper3, Hmgb2, Baalc, Tmem150b, Man2a2, Slco1a1, Cep128, Prrt1, Zdbf2, Gm5113

Gene set: MGS1084 Murine C2C12 myotube 96h diff v 0h undiff GSE11415
Study: GSE11415
